Organism: Homo sapiens
Source: Enrichr library Drug Perturbations from GEO
Set type: genes differentially expressed after treatment with a drug or compound
Resource: http://www.ncbi.nlm.nih.gov/geo/

Up-regulated or higher (210):
TMED10, RPL34, MIF, RPL7A, INSIG1, LDHA, FAM162A, EGR1, PGM1, EPB41L4A-AS1, SPCS2P4, SEC61B, C12orf57, NEU1, RPL15, PABPC3, TUBA1A, SMIM26, RPL14, CANX, SNHG8, RPS11, RPL29, GBE1, SLC25A3,
DARS1, RPS20, ARFGAP3, ID2, PPA1, RAB6C, GPI, PRDX4, RPS12, EPCAM, WDR54, RPS16, RPL3, BASP1, MXI1, HMGCR, SLC38A2, EEF1A1P9, MICA, PCMT1, ID3, RABAC1, RPLP2, SH3YL1, RPL6,
TOMM20, TOB1, EEF1G, MT-CO1, KLF10, RPS29, RPL32, RPS9, ANXA5, HMGN4, DCAF6, SERINC1, CAMLG, ACLY, MRFAP1L1, RPL27, RPL37, CYP51A1, P4HA1, PDIA6, DAD1, RPL13A, ALDOA, RPS4X, RPL9,
JUND, SRSF9, NCOA4, LTA4H, SAT1, BNIP3, CCNI, RPS2, MORF4L1, UBL3, IL20, ZNF217, FDFT1, GAPDH, DDR1, PCBP1, GABARAP, APEX1, NOP53, ST13, XBP1, OSTC, EIF3E, ZFAS1, RPS6,
LOC100506748, NPY1R, RPL24, SLC25A6, RPL35A, TMEM14A, MIR1244-3, SFN, RPS14P3, WASHC2C, RPL18, CCNG1, RPS25, BAMBI, RPS23, CD164, ITM2B, MOAP1, HLA-C, GPR160, ID1, PHF13, SGK3, GSTM3, IDI1,
ADIRF, RPL10A, DSP, EIF4B, MT-ND3, RPS5, ENO2, PGK1, UAP1, RPL19, RPL12, MRPS24, PSMG2, GAS5, HMGCS1, MSMO1, NDRG1, TAF7, COX6C, RPL11, MT-ND4, RPLP0P6, HNRNPA1P10, ARLN, PSME1,
SQLE, SSR2, HSPA1A, MTCH1, DEK, RPL22, PNRC1, MT-ND2, RPS3, MYC, BNIP3L, RPL36A, RPL23, RPL23A, EIF1, TMEM263, ALDOC, WDR82, RACK1, IRX3, NPTN, TCEAL1, TPBG, RPS13, NORAD,
EIF3L, NACA, TPI1, RPL26, IMPDH2, RPS19, EEIG2, RPL17, SCD, NAP1L1, ARRDC4, SNHG32, TXNIP, RPLP1, RPLP0, TMEM258, RPL5, MT-CO2, HSP90B1, PTPRO, NDUFA1, RPL4, KLHDC2, UBE2T, RPS15,
RPL31, IER3, HNRNPA1, EEF2, PLS3, NEAT1, RPL13AP6, VDAC2, PHGDH, HILPDA

Down-regulated or lower (390):
ABCE1, ACTB, ACTG1, ADI1, ADRM1, AGR2, AGR3, AHSA1, AKR1C1, ALYREF, AMIGO2, AMZ2, AP2M1, AP2S1, ASS1, ATIC, ATP1B1, ATP5F1B, ATP5F1E, ATP5MC3, ATP5ME, ATP5MG, ATP5MK, ATP5PB, ATP5PF,
AURKAIP1, BANF1, BCAP31, BCAS2, BCAS3, BOLA2, BOLA3, BTBD6, BZW2, C1QBP, C6orf62, CA2, CACYBP, CALM1, CALM2, CCNB1, CCND1, CCT2, CCT3, CCT5, CCT7, CCT8, CD24, CD63, CDC20,
CDK2AP1, CDK4, CDKN3, CEBPB, CELSR2, CFL1, CHAC2, CHCHD1, CHCHD2, CHCHD3, CHMP4A, CLIC3, CLTC, COPS5, COX4I1, COX6B1, COX7B, COX8A, CRIP2, CSE1L, CSK, CTSD, CXXC5, CYC1, CYCS,
CYP1B1, DAP3, DBF4, DCTPP1, DCXR, DDIT3, DDX1, DDX21, DDX39A, DHX9, DKK1, DPM1, DPP3, DYNC2I2, DYNLT1, DYNLT3, EBNA1BP2, ECHS1, EDF1, EEF1A2, EEF1B2, EEF1D, EIF2B1, EIF3B, EIF3CL,
EIF3K, EIF4A1, EIF4G1, EIF4G2, EIF4H, EIF5, EIF6, ELOC, EMG1, ERH, ERRFI1, ETF1, FABP5, FAU, FLNA, FOLR1, FTH1, FTH1P5, FTL, FTSJ3, G6PD, GCSHP5, GGCT, GLA, GLRX2,
GNB2, GNG10, GTF2H2, GTF3A, GTF3C6, H2AC19, H2AZ1, H4C3, HERPUD1, HIF1A, HMGB1, HMGN1, HNRNPA3, HSP90AA1, HSP90AB1, HSPA5, HSPA8, HSPD1, HSPE1, HSPH1, IFRD2, ILF2, IMP4, IRAK1, ISCU,
ISG15, JTB, KARS1, KPNA2, KPNB1, KRT18, KRT8, LAMTOR1, LAP3, LAPTM4B, LGALS3, LMNB1, LOC100505937, LOC728825, LSM5, LYAR, LYPLA1, MAD2L1, MAL2, MAPK6, MCM7, MDH2, MEA1, METTL2A, MICU2,
MIR21, MLF2, MRPL1, MRPL11, MRPL15, MRPL27, MRPL3, MRPL32, MRPL33, MRPL36, MRPL9, MRPS23, MT-CO3, MT2A, MTCH2, MTHFD1, MYBL2, MYL12B, MZT2A, NAA20, NAA50, NARS1, NAXE, NBPF10, NBPF20,
NDUFA12, NDUFA13, NDUFAB1, NDUFAF4, NDUFB10, NDUFB9, NDUFS3, NDUFS5, NDUFS6, NEDD8, NHP2, NICOL1, NMD3, NME1, NOC3L, NOL11, NOLC1, NOP56, NOP58, NQO1, NRIP1, NUCKS1, OAZ1, ODC1, PA2G4,
PARK7, PBK, PCNA, PDCD10, PDCL3P4, PEBP1, PFDN4, PHB1, PKIB, PNPT1, POLE3, POLR2E, POLR2G, POLR2J, POLR3K, POMP, POP5, POP7, PPDPF, PPIF, PPIL1, PPP1CA, PRDX1, PRELID1, PRMT1,
PRMT5, PRMT6, PRPF8, PRR11, PRR13, PRSS23, PSMA1, PSMA4, PSMA6, PSMA7, PSMB1, PSMB3, PSMB4, PSMB6, PSMB7, PSMC3, PSMC4, PSMC5, PSMC6, PSMD12, PSMD14, PSMD2, PSMD4, PSMD6, PSME2,
PSME3, PTGES3, PTMA, PTMAP5, PTP4A2, RAB5IF, RACGAP1, RAN, RAP1B, RARS1, RBM28, RCC2, RHOD, RPA3, RPL26L1, RPL36, RPL39, RPL8, RPS21, RPS26, RPS6KB1, RRM1, RRM2, RRS1, RUVBL2,
RXRA, S100A16, SAC3D1, SAPCD2, SBDS, SDF2L1, SEH1L, SELENOW, SET, SETP4, SKA2, SKP1, SLC19A2, SLC25A39, SLC25A5, SLC3A2, SLC7A5, SLIRP, SMARCD2, SMG1P5, SMIM15, SNRNP25, SNRPB, SNRPE, SNRPG,
SOD1, SPPL2A, SRM, SRSF1, SRSF2, SSBP1, STARD10, STUB1, TAGLN2, TALDO1, TAX1BP3, TFF1, THOC7, TIMP1, TKT, TMA7, TMBIM4, TMBIM6, TMEM64, TMSB4X, TOMM40, TOMM5, TOP1, TPD52L1, TPRKB,
TRIM28, TRIP13, TRMT112, TRMT5, TSPAN13, TUBA1B, TUBA1C, TUBB, TUBB3, TUBB4B, TUBB6, TUFM, TXN, TXNDC17, TXNRD1, UBA2, UBB, UBE2M, UBE2N, UBE2NL, UBE2S, UBE2V1, UFD1, UGDH, UNG,
UQCRFS1, UQCRQ, VBP1, XRCC5, XRCC6, YBX1, YWHAB, YWHAE, YWHAG, YWHAQ, ZMPSTE24, ZNF593, ZNG1A, ZNG1F, ZWINT

Set: Argyrin A 24978550 human GSE8565 sample 3052
Study: GSE8565
